# dinoprostone

Organism: Homo sapiens
Source: Harmonizome dataset LINCS L1000 CMAP Chemical Perturbation Consensus Signatures
Set type: small molecule perturbation
Association: gene-small molecule associations by differential expression of gene following small molecule perturbation
Measurement: gene expression by L1000 assay

Increased expression (6):
CEBPD, NFIL3, CCNH, DDX10, SIK1, FYN

Decreased expression (4):
JUN, TRIB3, SLC6A2, PXN
